# BRD-K28397270

Organism: Homo sapiens
Source: Harmonizome dataset LINCS L1000 CMAP Chemical Perturbation Consensus Signatures
Set type: small molecule perturbation
Association: gene-small molecule associations by differential expression of gene following small molecule perturbation
Measurement: gene expression by L1000 assay

Increased expression (44):
PIGB, TRIP11, NINJ2, ZNF710, AKAP13, ACTN2, TNNC2, UBR7, CCL15, RUBCNL, SLA, EXPH5, VIPAS39, ITGB1BP2, OGFOD2, EFCAB6, AMPD3, MSRB2, RINT1, TTC9, TTN, ARPC1B, STOML1, SCAF4, HCLS1,
TFB1M, CNTRL, C4BPA, SIPA1L1, MSL2, ADGRE3, SLC46A3, TDP1, PLCB2, BLM, ZBTB48, SFTPA2, LAMP3, IMPA2, COX6A2, GLB1L2, UPF2, RYR1, NPC2

Decreased expression (63):
- TENT4A (terminal nucleotidyltransferase 4A)
- SRC (SRC proto-oncogene, non-receptor tyrosine kinase)
- TCEAL2 (transcription elongation factor A like 2)
- HAPLN1 (hyaluronan and proteoglycan link protein 1)
- EXOC2 (exocyst complex component 2)
- SH3GL2 (SH3 domain containing GRB2 like 2, endophilin A1)
- PRPSAP1 (phosphoribosyl pyrophosphate synthetase associated protein 1)
- CCNH (cyclin H)
- CXCL12 (C-X-C motif chemokine ligand 12)
- DYNC2H1 (dynein cytoplasmic 2 heavy chain 1)
- SCN1A (sodium voltage-gated channel alpha subunit 1)
- SNCG (synuclein gamma)
- CDKN1A (cyclin dependent kinase inhibitor 1A)
- NDUFS6 (NADH:ubiquinone oxidoreductase subunit S6)
- INA (internexin neuronal intermediate filament protein alpha)
- KCNH6 (potassium voltage-gated channel subfamily H member 6)
- RIPPLY3 (ripply transcriptional repressor 3)
- GLT8D2 (glycosyltransferase 8 domain containing 2)
- SLC5A12 (solute carrier family 5 member 12)
- SEMA3D (semaphorin 3D)
- SLC2A4 (solute carrier family 2 member 4)
- CCT5 (chaperonin containing TCP1 subunit 5)
- GS1-600G8.3 (unknown transcript)
- DCSTAMP (dendrocyte expressed seven transmembrane protein)
- DOCK3 (dedicator of cytokinesis 3)
- ZXDB (zinc finger X-linked duplicated B)
- ECEL1 (endothelin converting enzyme like 1)
- RBM34 (RNA binding motif protein 34)
- ELAVL4 (ELAV like RNA binding protein 4)
- SLC26A4 (solute carrier family 26 member 4)
- PTGER2 (prostaglandin E receptor 2)
- ETV2 (ETS variant transcription factor 2)
- SUSD5 (sushi domain containing 5)
- HOXD13 (homeobox D13)
- EXT2 (exostosin glycosyltransferase 2)
- GABRB3 (gamma-aminobutyric acid type A receptor subunit beta3)
- CLEC10A (C-type lectin domain containing 10A)
- WDR7 (WD repeat domain 7)
- POU6F2 (POU class 6 homeobox 2)
- MOG (myelin oligodendrocyte glycoprotein)
- HCRTR2 (hypocretin receptor 2)
- NHLH2 (nescient helix-loop-helix 2)
- PSCA (prostate stem cell antigen)
- SPAM1 (sperm adhesion molecule 1)
- ECM2 (extracellular matrix protein 2)
- SOX14 (SRY-box transcription factor 14)
- CRB1 (crumbs cell polarity complex component 1)
- ROBO3 (roundabout guidance receptor 3)
- CCL24 (C-C motif chemokine ligand 24)
- ICE1 (interactor of little elongation complex ELL subunit 1)
- MARCHF6 (membrane associated ring-CH-type finger 6)
- CD209 (CD209 molecule)
- CPNE1 (copine 1)
- RAPGEF3 (Rap guanine nucleotide exchange factor 3)
- CCL11 (C-C motif chemokine ligand 11)
- EPB41L1 (erythrocyte membrane protein band 4.1 like 1)
- CCL8 (C-C motif chemokine ligand 8)
- APIP (APAF1 interacting protein)
- CRACDL (CRACD like)
- FUT9 (fucosyltransferase 9)
- CD38 (CD38 molecule)
- TM4SF20 (transmembrane 4 L six family member 20)
- GBX2 (gastrulation brain homeobox 2)
